Total Ifn-Stimulated Hiv-1-Infected Macrophages GSE158434 1
Homo sapiens, Enrichr library RNAseq Automatic GEO Signatures Human

Study: GSE158434
Set type: genes differentially expressed between conditions of a GEO RNA-seq study

Up-regulated or higher (250):
SLA, HLA-DPA1, LILRB2, PIM3, IER3, PTPRF, LGMN, MMP8, SOD2, MMP19, MMP12, DDX60, GJA5, DNAJB5, PPP1R15A, TRIM22, SERPINE1, PPBP, DNAJA1, COXFA4L3, SORL1, OLFML2B, OAS2, IL1RN, CD163,
XAF1, PALLD, PARP10, LILRB4, HLA-DRB1, EPSTI1, MRC2, KITLG, TMEM119, SLC39A14, CSF2RA, MX2, CMKLR1, ITGB3, OR52K3P, EIF2AK2, IL7R, SNAI3, CSF1R, HNRNPC, COL6A2, TRIM25, RETREG1, CEP170B, SSTR2,
HLA-DQB1, TTC39B, ACTG1, CCR5, SLC12A8, CCL2, ANKRD29, RSAD2, AKR1C1, MYADM, LDLR, USP18, SLC20A1, TGFBI, FPR3, TRIM21, HLA-DRA, HSD3B7, DSE, SLC1A3, SYNJ2, TBL2, HIF1A, TRIM44, APBB1IP,
MET, PALM2AKAP2, INSIG1, G0S2, MANF, TCEAL9, VCAN, ECE1, EPHB2, SAMD9L, HSPA5, CSRNP1, C1QB, SRXN1, FAM20A, TRIM34, CD93, HLA-DRB3, SLC43A2, ZCCHC2, PIK3R5, ADGRE3, CXCL5, ATF5, HLA-DQA1,
C3AR1, LGI2, ANKH, SEMA6B, KDM7A, LMNA, SLC6A6, SIGLEC1, ARRDC4, DDX60L, GPR183, SLAMF7, HTRA1, COL22A1, BIN2, OLR1, THBD, SAT1, HERC6, PHLDA1, ITGAV, ATF3, RAB7B, ADAMDEC1, PARP9,
OAS3, STEAP1, ANXA1, CLLU1-AS1, LRP8, HERC5, CYB561A3, MSR1, RNASE1, SH3RF2, LIMA1, MS4A7, SP140, FKBP15, MCOLN2, GBGT1, NIBAN2, NFKBIA, DDX21, IL4I1, HSPH1, XBP1, MMP7, IL1B, MMP2,
EMP1, SPHK1, C5AR2, PARP12, SLC39A8, DSP, VMO1, C3, IFI44, LILRB1, MGLL, DIRC3, AIFM2, SEL1L2, HLA-DPB1, CD300E, HYOU1, SHISA5, RDX, ARHGEF10L, MYO1B, LACC1, PTPRE, CXCL9, PID1,
IFIT3, CXCR5, OAS1, CCL24, SEMA4A, ANGPTL4, ITGB7, TIMP1, GBP1, PTPRD, TNFRSF9, CCL5, SLC7A11, CCL18, PHF11, CCR1, TM4SF19, SRGN, ZNF697, ORAI2, EMP3, DTX3L, NOLC1, PDGFB, EHD2,
FCGR3A, HELZ2, PCOLCE2, ETS2, SMOX, TLE3, MPEG1, SLC7A8, HSPA1A, MTUS1, CXCL16, IRF7, SPRED1, MYBBP1A, ATF4, CXCL8, CCL7, GPR84, CAPN2, GRWD1, SSB, CFB, SLC43A3, MARVELD1, SP110,
ADAM8, MYC, PARP14, TSR1, STAT1, DPP4, VAV3, TOR1B, TNFSF14, TPM4, SCIMP, HNRNPLL, PLS3, NLRC5, PLSCR1, GEM, GPATCH4, PAQR5, TRIM56, SACK1G, FOS, MX1, TRIM14, SYTL3, CXCL11

Down-regulated or lower (250):
ACOT7, ACOX2, AKR1A1, ALAD, ALDH3B1, ALDH5A1, ALPK1, ANLN, ANP32A, APRT, ARHGAP15, ARHGDIB, ARHGEF6, ARL2, ARRDC3, ASF1B, ASNS, ASPM, ATP6AP1, ATP6AP2, ATP6V0E2, ATP8B4, AZIN1, BBS2, BCLAF1,
BDH1, BMF, BMP2K, BRI3BP, BROX, BSG, BUB1, CA2, CALM2, CALM3, CAPG, CAPNS1, CAT, CCNG1, CCNG2, CD4, CDH23, CENPE, CEP85L, CES1, CFL1, CHD1L, CHLSN, CIAO2A, CKAP2,
CKLF, CLU, CNOT8, COQ8A, COTL1, COX5B, COX8A, CPM, CRABP2, CTDSP2, CTSA, CTSC, CTSH, CYRIA, CYTL1, DBP, DCK, DENND2B, DNPH1, EMILIN1, EPHB6, EXTL2, FADS2, FAM81A, FAXDC2,
FCER1G, FGR, FSCN1, GALNT7, GCLC, GGTA1P, GPCPD1, GUSB, H1-10, H2AZ1, HADH, HBP1, HCST, HJURP, HMGB1, HMGB2, HMGN1, HMGN2, HMMR, HS2ST1, HS6ST1, HVCN1, IDH2, IFNGR1, INKA2,
ITGA3, ITGA6, ITGB2, ITM2B, JAML, KCNMA1, KIF20A, KIFC1, KLHDC8B, L3MBTL3, LANCL1, LGALS1, LIPA, LPL, LRP11, LSP1, MANBA, MAP3K5, MDH1, MEGF8, MEGF9, MKI67, MKNK2, MPC1, MPND,
MTARC1, MTF2, MTMR1, MXD4, MXI1, MYCL, NASP, NCAPD2, NCAPH, NDUFA10, NDUFB10, NFATC3, NIPSNAP1, NRGN, NT5DC1, NUCKS1, NUDT4, NUP210, OAZ1, OMG, OPRL1, OSBPL2, P4HB, PAQR8, PCMTD1,
PDCD4, PDK2, PIGQ, PIK3CD, PIK3IP1, PKP4, PLEKHA5, PLTP, PNRC1, POGLUT1, PPDPF, PPT1, PRC1, PRCP, PRKACA, PRKACB, PRKCD, PTGER4, PYCARD, QSOX1, RAB11A, RAB32, RAC2, RAD21, RALGPS2,
RBBP7, RGS2, RHBDF1, RNF125, RNF128, RNF13, RNF139, RP11-290H9.2, RP5-1021I20.4, RPL12P38, RPS6KA1, RRM2, RRM2B, SARDH, SDC1, SDC3, SDHD, SEC14L1, SESN1, SESN3, SH2D3C, SH3BGRL3, SIGLEC15, SIGLEC7, SLC25A5,
SLC27A1, SLC2A9, SLC39A11, SLC40A1, SLC46A3, SMAP2, SMC4, SNAP23, SNN, SOS2, SOX4, SPAG5, SPARC, STMN1, SUFU, SYTL1, TDRD9, TEF, TEX264, TGFBR2, TGM2, TIMP2, TM7SF2, TMA7, TMC6,
TMEM86A, TMT1A, TMX4, TOP2A, TP53I3, TPX2, TRA2B, TRIM8, TSPAN14, TSPAN17, TSPAN33, TUBA1A, TUBA1B, TUBB, TXLNB, UBE2C, UCP2, VAV1, VPS26B, WIPF3, WIPI1, XYLT1, YPEL2, YPEL5, YWHAB
